Gene list: CRCGN017_MCF10A.WT.HP_24H:M21
Species: Homo sapiens
Database: Harmonizome dataset Carcinogenome Chemical Perturbation Carcinogenicity Signatures
Description: penicillin-v-potassium 11.21 um perturbation at 24 h in MCF10A.WT.HP (Carcinogenome)
Set type: small molecule perturbation
Association: gene-small molecule perturbation associations by differential expression of gene following small molecule perturbation
Measurement: gene expression by L1000 assay

Increased expression (33):
PEX11A, PTGS2, SNAP25, PACSIN3, CBR1, SNX11, ELP4, OLFM1, WIF1, STATH, MUC7, HBB, SLC22A3, ODAM, PIK3C2B, HSPB2, NIPSNAP1, TAF9B, DCAF11, NDUFB11, DCAF6, SMR3B, CRIPT, TSR2, PIR,
CSNK1A1, HSPB7, CRYAB, FAM53C, LPO, PLEKHB1, PEX13, GALK1

Decreased expression (41):
KRT14, COG2, IARS2, MSN, RNF167, DNAJA3, ERC2, FTSJ3, SLC7A5, CD320, WASHC4, TRAPPC14, UPP1, PFN1, SHC1, ACAA1, NR2F6, KAT2A, BAAT, WDR26, KRT6B, URB2, SETD6, TTC13, TRIB3,
KRT6A, CDH15, HDHD5, TMPRSS11E, TWNK, SMC6, NT5DC2, TKTL1, CPTP, MAGEC2, TMEM121, ZNF324, SLC9A5, UTP25, AQP6, LFNG
